quinpirole-3539
Homo sapiens, Harmonizome dataset CMAP Signatures of Differentially Expressed Genes for Small Molecules

Set type: small molecule perturbation
Association: gene-small molecule associations by differential expression of gene following small molecule perturbation
Measurement: gene expression by microarray

Increased expression (96):
KLHL22 DICER1 PCOTH QTRT1 FGFR1 RNF39 ATF6B CXCL1 BRF1 GSTM5 CSTF2T KLK15 STOML1 PXN CDC25A LINC00597 DEPDC5 EGFR SNTA1 TNS2 NDRG2 EFS AKAP8L CRIP1 RGS2
RPS2 LSS NUDT2 AKT1 RPS3A STC1 MATN1 MTMR3 TMEM259 HLA-G SCD LRFN4 GYG2 PRDM16 PCDHB3 PGBD5 MBD3 SYNC NF2 ADAM17 TOP3B PPIL2 ABLIM3 SPON2 CDC42EP1
MAPK8IP3 ZNF783 RRP12 B9D1 ADGRE1 SLA PSG9 SLC16A3 IGL ABHD2 PSEN2 ELOVL2 PTPRF SPSB3 SOX4 AJAP1 GK DYSF RANBP3 BICDL1 SMARCD3 KANSL3 LAMP3 TCF3 ABCA7
TPMT APOM OGFR PKNOX2 IL2RB ZNF609 MT1F BHLHE41 H3C2 NFATC1 EYA3 IL1RAPL2 GPATCH4 PLEKHA2 NRSN2 SLC35D1 SIRT4 DCN VARS1 CD79A FOLH1B

Decreased expression (99):
ABHD18 ABI3BP ACSBG2 ACTG2 ACTR3B AKR1B10 AMT APOBEC2 B3GNT3 BICRA BTF3P12 C10orf95 C5AR2 CCDC121 CLGN CLSTN2 COX6A2 CXADR CXCR2 DAGLA DFFB DNAJC28 EFNA3 EN2 ERCC4
ERCC6 FBXL2 FER FLCN FLNC GABRB2 GCNT1 GNG4 GUSBP3 H2BC17 HIVEP3 IKZF5 INPP5E IRF1 KDM5C KIAA0894 LARP6 LINC03124 LOC390998 LRCH1 LYRM9 LZTS3 MAPKBP1 MBTD1 MGC12488
MICAL3 MRPL52 MRPS18C NCALD NNAT NPFFR1 NPTX1 NT5DC3 OCLM ONECUT2 PADI1 PDIA3 PLA2G3 PTPN14 QPCTL QSER1 RNF126P1 RNF19A ROBO3 ROM1 RP2 RUSC2 SAYSD1 SCAI SEMA6D
SKI SLC25A21 SLC5A5 SMIM14 STAG3L4 SUZ12P1 TAF13 TAOK1 TENT5C TMEM53 TMLHE TUBA3C UBQLN4 USB1 VASH1 VEGFB VEZT XK XRCC2 ZBTB6 ZNF10 ZNF324 ZNF573 ZNF652
